# CPC015 MCF7 6H-thiotepa-10.0

Organism: Homo sapiens
Source: Enrichr library LINCS L1000 Chem Pert
Set type: genes differentially expressed after treatment with a drug or compound
Resource: https://clue.io/

Up-regulated or higher (22):
ABCE1, AKAP13, CD7, CEP135, CPNE3, CXCR3, ERG28, GNAS, PLP1, PLS3, PLXNA1, PODXL, SIKE1, SLC22A1, SLC30A10, SLC38A6, SOD2, SPINK2, SPPL2B, SQLE, SRGN, SSTR3

Down-regulated or lower (10):
ANK1, ATAD2, ATOSB, LEPR, MAPKBP1, MPZL1, NPRL3, PEX1, PRPF18, SHTN1
